Organism: Homo sapiens
Source: Enrichr library LINCS L1000 Chem Pert
Set type: genes differentially expressed after treatment with a drug or compound
Resource: https://clue.io/

Up-regulated or higher (56):
HTR3A, PTK2B, BID, FNDC3A, SOX11, PNP, MYC, C11ORF48, DAPK1, SMC1A, ENPP1, CDH3, CNOT7, TMEM230, ANKRD12, CASKIN2, CCR3, CD209, SNCA, ATRAID, IL21R, MAPKBP1, FAT2, MBNL2, GRID2,
FOXC2, NVL, EP300, DCAF10, ABCF2, APMAP, CDC14B, CELF3, CYP2W1, ADCY2, CRYZ, ADH5, UBQLN2, WASHC3, DTL, C2CD5, ERLIN1, CDHR1, CEP104, ASRGL1, CLN3, SYNGR3, PYGL, ING1, SLC27A3,
CD33, H2BC8, TBC1D1, IGHM, CD81, CPNE3

Down-regulated or lower (36):
GMNN BCAR3 AICDA ALOX12B ATP6V1D GFI1B CA12 CDC16 TIMM17B CSNK1A1 IDH3G MFNG CDH18 GABRG2 CDK2 CCDC81 FXYD3 ANKHD1 EP400 ADAM5 COX7C FOLH1 EDEM1 GAS7 CES3
GUCY1A2 CACYBP DLGAP4 COPE LDAH EGFR YRDC ALOX12 SMC4 DUSP3 BZW1

Gene set: CPC006 MCF7 24H-uk 356618-10.0
